CPC006 SW480 6H-vorinostat-11.1
Homo sapiens, Enrichr library LINCS L1000 Chem Pert

Set type: genes differentially expressed after treatment with a drug or compound
Resource: https://clue.io/

Up-regulated or higher (78):
OGFRL1, MTMR8, VCAM1, KAZALD1, DNTTIP2, CCNA1, PPP2R5D, KCTD12, MRPL24, B9D2, CLCN7, PTPRC, HTR5A, IGFBP1, P2RY2, COL2A1, IFNGR1, RREB1, ASAP3, ZNF586, ICOS, OLFML2B, CACNB1, CIB2, AP1S1,
APAF1, CXXC1, CORO1A, ETF1, CD7, BTF3P11, AGGF1, LAMB4, BCL7C, ATXN10, ZNHIT2, MCOLN1, EZR, HNF4A, COL1A1, MTERF3, DBH, OPRM1, IL16, ITGB5, ABHD5, ITGA10, HBS1L, ZNHIT3, ADRA1A,
PLPBP, SPINK2, GSTM1, AP1S2, ARHGAP35, NPAS1, LDB1, TMT1A, CD44, SLC26A1, HMBS, IL22RA1, TERF2IP, DICER1, LHX1, PROS1, ZNHIT6, DNM1L, ATP6V0A2, HERC6, KCNH6, HADHA, CCND2, STX1A, ZNF783,
AFF1, FBN1, KIR3DL1

Down-regulated or lower (65):
BBS4 ATP6V1E1 IRF5 PUM2 GDI2 ASGR1 DNAH17 AHSA1 ACTB CSNK1G1 USP14 JMJD6 CFAP68 IDE ADCY2 IER3 GAA PCM1 DSP PTPRK RFX5 ARHGAP25 BAHCC1 AP1M2 METTL4
ASXL2 ATP2A3 CTRL LOC1720 B3GALT1 CCNH CTNND1 CAPRIN1 ARAP2 AGK EPHX2 GAPDH ELK4 H3C8 KRT4 GNG11 H3C11 GDPD5 BMP4 FGA TBP DTX3 FLOT1 SH3BP5 CRB1
LAMB4 EBAG9 SLC25A46 CEP76 ATXN1 FKBP4 CTSE CAPZA2 CAST CD4 CHD3 CDKN1C CRADD AHSG CYB5B
